# AE-62-QI94_0.1uM

Organism: Homo sapiens
Source: Harmonizome dataset NIBR DRUG-seq U2OS MoA Box Gene Expression Profiles
Set type: drug perturbation
Association: gene-drug perturbation associations by differential expression of gene following drug perturbation
Measurement: gene expression by RNA-seq

Dose=0.1uM, Zankiren, Renin Inhibitors targeting REN (Novartis, 3086652)

Increased expression (2):
- RRM2 (ribonucleotide reductase regulatory subunit M2)
- ARF1 (ARF GTPase 1)

Decreased expression (3):
- RPL32 (ribosomal protein L32)
- RPS11 (ribosomal protein S11)
- CISD1 (CDGSH iron sulfur domain 1)

Link: https://pubchem.ncbi.nlm.nih.gov/compound/3086652
